Facs-Sorted Ptf1A-Lineage Hetero Homozygous GSE112935 1
Mus musculus, Enrichr library RNAseq Automatic GEO Signatures Mouse

Study: GSE112935
Set type: genes differentially expressed between conditions of a GEO RNA-seq study

Up-regulated or higher (250):
4930512M02Rik, 6820431F20Rik, Abcb11, Appl1, Arid4b, Armcx3, Atp5mk, Atp6-ps, AW822252, Baz1b, Bclaf1, Bfar, Bnip3l, Cacna2d4, Cacybp, Canx, Capza1, Cbx3, Ccar1, Ccdc112, Ccdc186, Ccdc34, Cebpz, Cenpc1, Cep70,
Cetn3, Chmp1b2, Chpt1, Cirsr, Cops2, Cox16, Cox7a2, Ctdspl2, Cul1, Cul3, Daam1, Dbpht2, Ddx3x, Dhx36, Dhx9, Dnajc1, Dnajc2, Dnttip2, Eapp, Eif2s2, Eif3a, Eif3j2, Eif5, Eif5b, Elovl6,
Epc2, Esf1, Ezh2, Fam187b, Fam81a, Fbxw7, Gabrb3, Ggnbp2, Gkap1, Gm10134, GM10160, GM10217, GM10720, GM10721, Gm10780, Gm10985, Gm12481, Gm13231, Gm13340, Gm14584, Gm15185, GM17535, GM17555, GM17571, GM20678,
Gm21092, GM21961, Gm2810, Gm28437, Gm28661, Gm29013, Gm29216, Gm4204, Gm42845, Gm6136, Gm9385, Gm9531, Gprasp1, Gtpbp4, Hdac2, Hif1a, Hnrnpa3, Hs6st2, Hsp90aa1, Hsp90b1, Hspd1, Htatsf1, Ift25, Ift74, Ift80,
Ik, Ipo7, Iqcb1, Isl1, Iws1, Kdm5a, Kif2a, Kif5b, Kpna4, Kras, Larp7, Leo1, Lrch2, Map9, Matr3, Mbtps2, Mfap1b, Mid1, Mphosph8, Mrpl48, Mrps18c, mt-Atp6, mt-Co1, mt-Co2, mt-Cytb,
mt-Nd1, mt-Nd2, mt-Nd3, mt-Nd4, mt-Nd5, mt-Nd6, Myo7a, Nap1l1, Ndufc1, Nkap, Nop58, Npm1, Nrdc, Nsa2, Nucleolin, Pabpc1, Papolg, Pbrm1, Pds5b, Phf3, Phf6, Pigk, Pik3ca, Pik3r5, Plcb4,
Plp1, Pnma8c, Pnrc2, Ppig, Ppil4, Ppp1r12a, Prpf38b, Prpf40a, Psip1, Psmc6, Ptp4a2, Rabep1, Rala, Rbm39, Rdx, Rnd3, Rnf168, RP23-74O12.8, Rpl15-ps3, Rpl17-ps5, Rpl22l1, Rpl39-ps1, Rps12l1, Rps13-ps2, Rps25-ps1,
Rps7-ps3, Rsrc2, Rtf1, Rtn4, Rwdd1, Rxylt1, Sbno1, Scaper, Sec62, Sec63, Selenot, Septin7, Serbp1, Wbp4, Sh3bgrl, Shtn1, Slc13a1, Slc25a46, Slc35a1, Slc39a10, Slx4ip, Smarca1, Smarca2, Smarca5, Smc1a,
Smc6, Smim10l1, Snap25, Snrnp48, Snrpg, Srek1ip1, Srsf10, Srsf11, Ssb, St18, Stag1, Supt16, Syncrip, Synj2bp, Tax1bp1, Tcea1-ps1, Thg1l, Thoc1, Tlk2, Tmem126b, Tmem169, Tmem184c, Top1, Top2b, Topors,
Ttc3, Tut4, U2surp, Ube2v2, Ubxn4, Upf3b, Usp1, Usp16, Usp47, Usp8, Wapl, Wdr31, Xpo1, Yap1, Ythdc1, Zbtb20, Zc3h15, Zfp260, Zfp326, Zfp37, Zfp764l1, Zfp933, Zfr, Zrsr2, Zrsr2-ps1

Down-regulated or lower (250):
2410002F23Rik, Abca2, Adgrb2, Agap3, Agrn, Akt1s1, Ap2a1, Apc2, Arhgap33, Arhgef1, Arl10, Arvcf, Atp13a1, Atp13a2, B4galnt4, Bahcc1, BC037034, Bcl9l, Blcap, Brsk1, Brsk2, Cabin1, Cacna1h, Cacnb3, Cadm4,
Carmil3, Caskin1, Cbarp, Ccdc107, Celf3, Celsr2, Celsr3, Chd5, Chtf8, Cic, Ckb, Clcn6, Csk, Csmd2, Csrnp2, Ctrc, Cul9, Dab2ip, Dcaf7, Dchs1, Ddr1, Dgcr2, Disp2, Dlx2, Dmwd,
Dnm1, Dnm2, Dot1l, Dpp6, Dpysl5, Dtx1, Dusp1, Dvl1, Ehd1, Eif4a-ps4, Elmo2, Ercc2, Fam171a2, Fam20c, Fasn, Fbxl19, Fbxo41, Fem1a, Fis1, Foxp4, Gaa, Gba2, Gfra1, Ggt7, Gigyf1,
Gm12715, Gm12895, Gm12896, GM15662, Gm6682, Gm7332, Gna12, Gnb2, Gpc1, Gpc2, Gramd1a, Grik5, Grip2, Gse1, Gtpbp2, H2ac6, H2bc27, H3c6, H3f3c, H4c12, H4c3, H4c4, H4c8, Hectd4, Hmx3,
Hnrnpl, Igsf9, Igsf9b, Ints1, Iqsec3, Irf2bpl, Jag2, Jund, Katnb1, Kdm4a, Kif26b, Klhl29, Kmt2b, Kmt5c, Leng8, Lhx5, Limk2, Lingo1, Llgl1, Lmtk2, Lmtk3, Lrfn4, Lrp1, Lrp3, Lrrc4b,
Ly6h, Magel2, Map1lc3a, Map1s, Mast1, Mast2, Maz, Mbd6, Med23, Med24, Megf8, Mest, Mgat5b, Midn, Mllt1, Mn1, Msi1, Psap, Mycl, Myo16, Nacad, Ncapd2, Ncdn, Nkx2-1, Npdc1,
Nphp4, Nrxn2, Nyap1, Pacs2, Pcdh8, Pcnx3, Pfkl, Pfkm, Pfn1, Phc2, Pigt, Pkig, Pld3, Plppr2, Plppr3, Plxna3, Plxnb1, Podxl2, Ppp1r13b, Ppp2r1a, Ppp6r2, Prdm13, Pkd1, Prr7, Prrc2a,
Psd, Ptpa, Ptpn23, Ptprn, Ptprn2, Ptprs, Rapgef1, Rexo1, Rfx1, Rgma, Rnf126, RP23-402O17.1, Rpap1, Rpl12, Rps12, Rps3, Rps7, Rusc2, Samd14, Sbf1, Scamp5, Scrib, Sdc3, Sema4g, Sema6b,
Sez6l, Sgsm2, Shank1, Shank3, Shisal1, Sin3b, Slc22a17, Slc27a4, Slc4a3, Slc6a1, Smurf1, Sox3, Src, Stub1, Sugp2, Syngap1, Szt2, Tbc1d16, Tle2, Tmed2b, Tmem132a, Tmem163, Tmem229b, Tmem259, Tmem38b,
Tmem94, Tmub2, Tnpo2, Traf4, Trim3, Ttc28, Ttyh1, Ttyh3, Ube2o, Utp14b, Vash1, Vps37c, Vps52, Wdr1, Wdr6, Wnk2, Zcchc12, Zer1, Zfhx3, Zfp219, Zfp335, Zfp358, Zfp428, Zgpat, Zswim4
